Organism: Mus musculus
Source: Enrichr library HDSigDB Mouse 2021
Set type: gene signatures collected for Huntington's disease research
Resource: https://www.hdinhd.org/

Genes (38):
- H2ac23 (H2A clustered histone 23)
- Shcbp1 (Shc SH2-domain binding protein 1)
- Mtfr2 (mitochondrial fission regulator 2)
- Lefty2 (left-right determination factor 2)
- Mns1 (meiosis-specific nuclear structural protein 1)
- Nat1 (N-acetyl transferase 1)
- Trac (T cell receptor alpha constant)
- Il1rn (interleukin 1 receptor antagonist)
- Ubash3a (ubiquitin associated and SH3 domain containing, A)
- Kctd16 (potassium channel tetramerisation domain containing 16)
- Gchfr (GTP cyclohydrolase I feedback regulator)
- Six1 (sine oculis-related homeobox 1)
- Itk (IL2 inducible T cell kinase)
- Depp1 (DEPP1 autophagy regulator)
- Spata45 (spermatogenesis associated 45)
- Bdh2 (3-hydroxybutyrate dehydrogenase, type 2)
- Ccer1 (coiled-coil glutamate-rich protein 1)
- Efcab10 (EF-hand calcium binding domain 10)
- Ticam2 (TIR domain containing adaptor molecule 2)
- Tcfl5 (transcription factor-like 5 (basic helix-loop-helix))
- Sln (sarcolipin)
- Triml2 (tripartite motif family-like 2)
- Hjv (hemojuvelin BMP co-receptor)
- Themis (thymocyte selection associated)
- Slc28a1 (solute carrier family 28 (sodium-coupled nucleoside transporter), member 1)
- Xkr4 (XK related 4)
- Trim63 (tripartite motif-containing 63)
- Lsm7 (LSM7 homolog, U6 small nuclear RNA and mRNA degradation associated)
- Slc6a16 (solute carrier family 6, member 16)
- Aoah (acyloxyacyl hydrolase)
- Rd3l (retinal degeneration 3-like)
- Hao1 (hydroxyacid oxidase 1, liver)
- Tnni2 (troponin I, skeletal, fast 2)
- Slc3a1 (solute carrier family 3, member 1)
- Gucy1a2 (guanylate cyclase 1, soluble, alpha 2)
- Bst1 (bone marrow stromal cell antigen 1)
- Dmbx1 (diencephalon/mesencephalon homeobox 1)
- Lnpep (leucyl/cystinyl aminopeptidase)

Gene set: Genes Up-Regulated By 1.0 Mg/Kg PDE10A Inhibitor In Cortex Of HdhQ175 Mice GSE89505
Study: GSE89505
